Organism: Homo sapiens
Source: Harmonizome dataset LINCS L1000 CMAP Chemical Perturbation Consensus Signatures
Set type: small molecule perturbation
Association: gene-small molecule associations by differential expression of gene following small molecule perturbation
Measurement: gene expression by L1000 assay

Increased expression (290):
BZW2, RNF114, CDC6, NEIL3, ISOC1, GINS4, DAP3, SEPTIN2, PDIA3, LDAH, PCDHB8, FUT7, EXO1, LOXL3, MLNR, DIDO1, GALR2, H4C1, CENPQ, SERPINB7, PRKAR2B, RAP1B, PSMA7, ATXN2L, PGC,
AP4E1, CCT2, KLK5, PARP11, CDH7, SOSTDC1, SLC25A3, RAB5IF, PAX3, ADPGK, ANXA5, SKA1, TRAIP, PCMTD2, SLC25A5, DGKG, ALDH4A1, AAMP, DUSP11, RFX1, NDUFB6, H4C7, ATAD5, NKX2-5, DISC1,
PCDHA6, GUK1, NHERF4, CLCN2, TEDC2, RAD51, SERPINB2, CTAGE11P, FAM153A, CCND3, GNS, PDE6A, KCNK13, TRIM15, DNAH17, ZBTB33, TTLL4, DOT1L, CWF19L1, H3C1, MIA, PACC1, ILKAP, MAGOH, COQ6,
LLPH, GDF9, C3orf52, CD300C, WNT6, NPBWR2, PRKACB, POLR1C, CALML5, PRDX6, TNFRSF21, SRY, ACTR5, DRD5, SSTR1, WDR76, ISOC2, YTHDF1, ADAMTS13, PTENP1, CAPZB, NTSR2, OSBPL2, HIF3A, PIAS1,
GNAI2, DTYMK, MTSS2, GPC5, HDAC3, PLA2G2F, BCL2L10, LOC202181, SEZ6L2, VGLL1, PRRG2, RAD52, PPP1R2C, SOX14, GRM2, UTP6, OR2J2, SEC23IP, PSME2, NVL, MC3R, H1-1, ADISSP, ETS1, OPRD1,
ZNF814, SMARCC1, KCNE1, MMP1, CACNA1E, POLQ, SNTG2, H2AC14, PTTG1IP, PKMYT1, SUV39H2, ULBP2, EPHA7, NDUFB4, STK4, OGDH, INSL5, INPP1, U2AF1, CYCS, RGS10, TXNL4A, SIRT4, FKBP5, NAPA,
HJURP, WIF1, USP13, SIX6, ST3GAL5, SPC25, GRHPR, RPAIN, ATP4B, TUFM, HDAC2, GJA5, PSME1, MOCS3, YWHAH-AS1, RAD51AP1, E2F1, LNPEP, NFYA, TXNL4B, NPM3, RER1, PCYT1A, ILF2, MRPL41,
RHO, EIF5A, ALX4, KCNB1, PARPBP, H2BC17, ATXN7L1, RNF41, TENM3, PRIM2, DGKQ, OIP5, TUBG1, TEX12, H2AC18, UCKL1, CCNH, SLC5A6, PPIL6, ATN1, OVOL1, PIGL, POU1F1, ZNF549, FOXE3,
NECAP2, ZNF460, ST8SIA2, RPL28, SDF2L1, RXFP3, CDSN, SLC8A1, PSPN, CHRNA5, HHLA2, RFC3, SOCS2, ATP5F1B, GS1-600G8.3, LRRFIP1, RAB21, MIS18A, ARRB2, PPY2P, CXCR5, IFI27, CEP76, POLR3G, ZNF215,
RPUSD2, SLC12A1, TOP1, PI15, DPM1, ABCA12, INCENP, RLBP1, COTL1, ITPRID2, DLX2, SNAP23, S1PR5, KCNF1, F2RL1, PAX4, GPR173, KIRREL1, SAMD4B, DGCR6L, PITPNM3, PDE6C, ANGPT4, GIPC2, MICA,
PROCR, WNT3, ATG3, NCAPH, CA3, HOXD10, FOXC2, ADGB, COL9A3, LOC283683, TMED9, PAPOLB, SHCBP1, GKN1, ALOXE3, ORM1, ACTN2, MDH2, TRIM46, AJAP1, CBX2, ALOX15B, LRCH4, NDUFA9, UBE2I,
CRYAA, KRCC1, H1-4, RSPH14, LGALS2, CCNK, MPC2, GABRA2, VAMP5, AUNIP, SEC23A, DCTD, RUSC2, SIGLEC7, CALB2

Decreased expression (210):
TENM4, CRTC3, CCDC93, NID2, AGL, PPFIBP2, ZNF443, DAPK2, HIVEP2, MAN1C1, GEMIN8, LPAR2, CXCL2, LMF1, FAM50B, SRPRB, PDE1A, STS, BACE1, AVIL, RBM41, ME3, TRIM29, VLDLR, SQSTM1,
SCRN3, TSEN2, OXSR1, CCDC7, TRAF3, KAT7, SOD2, PATZ1, TTC28, RNF220, IQSEC1, ITGA9, CCDC22, LY75, UCP2, TNIP2, AP1G2, DEPTOR, FZD1, MAGI2, RCAN2, SERPINB1, ANOS1, ICAM3, ARHGAP5,
TNFRSF14, ANKRD6, ENC1, TMPRSS11D, UBE2Z, FAM168A, PELI2, BDH1, WWOX, USP22, SUMO4, PLPP3, DENND2B, MOCS1, TRPC1, ZNF415, VPREB1, CX3CL1, KLHL26, BAZ2B, PPL, SZT2, MYO1D, FBRS, ENTPD3,
VASH1, DRC8, ITIH5, IL6, TP53BP1, TRH, PDE4A, RPS25, NUP210, GAL3ST4, MXRA5, SOCS1, DTX4, ZNF43, DDAH2, ANGPTL2, NTRK2, PPP3CC, TSKU, ISYNA1, GOLGA2P5, CDS2, PDGFRB, LTBP2, APPL1,
TRAF5, APOL2, SMURF1, ERO1A, PDCL, ARID5A, AREL1, GOLGA1, CCND1, ZNF195, TSR2, SSPN, P2RY13, SENP6, TBXA2R, EPB41L2, APBA3, IGLL1, TMLHE, ARHGEF12, ZSCAN9, TMEM260, TSC1, ALOX5AP, IPCEF1,
SLC7A2, TREM1, CPSF4, NCKAP1, ZNF639, KCTD7, PHF11, CSF1, INPP4A, PLA2G6, ORAI3, PAX8, ZNF302, NINJ2, PPP1R11, MEGF9, PTPN4, ECT2, ZBTB43, NEIL1, AP1M2, ECM2, ZWINT, CDK14, RABGGTA,
ARAF, KLHL2, SMARCD1, MAP3K6, VWA1, GPRC5B, SOCS3, ZNF85, CH25H, BHLHE41, FAAH, WFDC1, APPBP2, PLCB4, NOTCH3, GORASP1, METTL18, DOCK9, GNA15, UST, MAGEA3, SCMH1, RRP8, ACAP1, OXCT1,
DDX54, THAP12, MAP3K4, KCNJ2, CYP2C19, RPH3AL, DDHD2, TRAF1, KLHL3, ZEB2, LRRC32, ILF3, C1S, RNF19B, C1R, ARAP1, CNKSR1, CILP, NME5, PFN2, IGBP1, ZCCHC14, MAU2, TANC2, DLG5,
NR1D2, CDK16, SMAD7, TNFAIP2, DENND3, DALRD3, BCOR, CLOCK, ZNF468, RAB8A

Gene list: BRD-K84143716
